Organism: Homo sapiens
Source: Enrichr library L1000 Kinase and GPCR Perturbations
Set type: genes differentially expressed after knockdown, knockout, mutation or overexpression of the named gene
Resource: https://clue.io/

Up-regulated or higher (300):
ADCY10, LPL, HLA-DOA, ANP32CP, NYX, GOLGA6A, GTF3C2, CXXC1, EYA3, HEXA-AS1, EXOG, ESR2, HLA-DRB4, CEP162, SSX3, GJB4, RNF40, KCNQ1, BPY2, OTUD7B, NFYC, ZBTB40, ARFRP1, ZNF142, NEUROG1,
CHRM2, TBC1D2B, RFX3, EDN2, ETV6, GRIN2C, GAS8-AS1, NDUFAF5, DENND6B, ARL15, RPA1, OR12D2, HTT, BAGE, ALS2CL, CSF2RA, LRFN4, LINC01558, REEP2, CTNS, KRT38, RALGAPB, CTSD, NBPF10, POFUT2,
GATA2, MARK3, HSF2BP, SNX29, SMR3A, MAL, VPS50, CNOT1, CLCN5, PPP2R5A, FAM204A, TAAR2, ZNF133, SLC12A4, MYT1L, MBNL2, NPHS2, RAB30, JPH2, LINC01565, IFT54, HTR4, SLC5A4, IGHMBP2, INPP5B,
ESRRA, RIMS2, SLC66A2, TINF2, LONRF3, PLA2G2F, RPS7, PRKD3, DHX8, SLC1A6, AKAP5, TAS2R8, DHX38, PRKCE, SLC6A2, CAMKMT, TRIP11, AQP2, TRGV5, MBD1, GPR137, NCOA3, PRKACG, HMGN5, TPD52L2,
TRPV5, KRT37, ART4, ATXN8OS, ETV7, RASSF8, SIGLEC6, KIRREL1, OXCT1, HECW1, GPR21, TLX1, SYNJ1, PPP4R2, NAGLU, MTNAP1, AP4S1, SETD2, NOL6, GRM1, ANKRD26, ADAMTS7, TAOK2, GOLGB1, WRNIP1,
HEMK2, APOE, COA7, VENTXP1, DGCR11, ZBTB7C, IL1RAPL2, DDX19A, MYLK, PWP2, NYNRIN, SCCPDH, ARAP1, RGP1, CIITA, VPS53, RC3H2, ITSN2, CLCNKB, RPS6KA4, TRIM48, BEGAIN, CNNM2, NPAT, NEUROD6,
TEX13B, ENTPD7, DNASE2B, TCL6, DNAJA3, HDAC11, CTDSPL, PTGS2, C5AR2, MADD, RUNX2, OSBPL7, HCFC1, SLC2A4, VDAC1, LINC00474, MCM3AP, TLL1, DDX28, OLAH, CCDC82, DNAJC28, MID2, LIMS3, GPR107,
BRCC3, INSL6, ULBP1, BACE1, NBR1, ASCL3, KPNA6, PRUNE1, PLA2R1, EFNB1, VPS39, SLC12A3, IGF2BP2, HRH2, CBLN1, NAB1, FAM182B, B4GALNT1, TAPBP, PCDHB12, CCL25, LOC100506162, NCR1, PROZ, IP6K1,
LMX1B, HR, DNAJC4, NUDT7, ABL2, KCNQ1DN, TCP11L1, ZC3H11A, ITSN1, VPS13A, IFNA2, SLC39A9, NDUFAF7, ARSB, XYLB, SCN2B, FSCN3, FAM182A, IL17B, KCNJ5, APTX, WNT7A, SLC22A13, INKA2, DHX57,
ZMYM1, ATG4A, MSRA, ZKSCAN3, SPTBN5, DHRS1, GPR50, ARRB1, TIMM8A, CCR4, SCIN, GTF2E1, ZNF629, RRP1, KIR2DS1, AP3D1, RNF121, KISS1, PCDHB13, AP5Z1, PRCC, GPR85, TRIM45, FGFR2, ITCH,
ITGAX, ALX3, E2F6, IDH3G, MCOLN1, SPAM1, NF1, WSCD2, SCAND2P, MCMBP, N4BP1, JUP, RASA3, PRKAG2, SIK2, FZD9, ACVR1B, ZFTRAF1, MYO3A, PKNOX1, GABRQ, CCZ1, GOSR2, NR6A1, ZNF75D,
CCDC87, KSR1, ANKRD12, GEMIN6, UPK2, B3GAT1, NCBP1, NPR3, LHX1, ALLC, PAGR1, TTPA, PIWIL2, MAGEC2, ACE, PUS3, OTULINL, KLHL23, LOC100507009, CEP164, METTL22, NR2C2, TRBV10-2, PDE3B, COA4

Down-regulated or lower (300):
GEMIN8 ZBTB39 XRCC6 DLGAP2 PMS2P4 FAIM2 ELOVL5 CADM4 FGF22 SPICE1 PLA2G2E TOMM40 MROH9 CHRNA4 RPS4X DLGAP1 COL19A1 PRICKLE3 H4C4 LMAN2 ZFR2 OR2J2 CYSLTR1 LRRN2 MOS
ZNF235 LOC100294145 CYP2A7P1 IL17A GRIN1 MTMR10 DHX34 RLIG1 YAF2 METTL2B LOC100129648 ELP6 TRPC7 TNPO2 P2RX2 KLHL1 RBM22 ZNF205-AS1 COQ8B H4C7 FBXO46 RPL23A FLJ13224 OLFML1 KBTBD2
SAA3P ERICH1 PYHIN1 BRAP SUGP2 METTL25B ADRA1A CRK PGK2 NPHP1 MPPED1 MYH15 ZCCHC4 RPL23 RIC8B SLC7A4 THOP1 RPLP1 CAMK2B MC3R FGF23 FOXD3 SPTBN4 AZGP1P1 RAP1GAP
LLPH QPCTL LIMK1 GDNF HDAC2 SHH ELK1 TBC1D29P ST3GAL4 BNIP1 LRFN3 DUSP21 CDKN2D SP140 KRT84 NTN3 SUPT5H KCNK7 MCF2 RAX AVPR1B PUS7L LRRTM2 BAIAP2 SNTG2
ZNF576 MTMR8 IL3 IFT22 NR2C1 RPL13A ABCC8 GAL3ST1 MIF ZFX LHX5 CDK13 IRGC HGFAC ADGRB1 CAPN5 ELOA2 AMOT SPHK2 SMG6 ACHE SBNO1 MKRN7P OR7A17 CABIN1
NOS1 LOC729164 PPP1R37 DMC1 KLHL36 GRM8 ATXN2L RPS6 KIAA1661 GPR68 LY6G6E GJA9 ADAM7 MTRF1L IGLV6-57 DMAC2 RPS27 TIMELESS TSSK1B SLC25A42 STMN3 FGF16 PDZD7 DEFB126 TREX2
TRPM8 RPL18 CEBPE OXT WASHC4 KIF2A SMIM7 PIAS4 RPL3L XRCC1 FSHR ADAM18 SLC35D1 LOC100506571 ARSD INSRR OR10C1 ZNF391 HCRT FZD8 ZNF362 ANKS1B RPS12 LGALS13 CHAT
NOX3 AVPR1A PRIM2 KLHL35 DISC1 CPLX2 TRMT44 BRS3 SLC9A7 CCR6 KCNJ14 ELSPBP1 TIMM50 TESPA1 CRHR1 PAFAH1B3 PLEKHH3 CENPN ATP2B3 LPGAT1 CDT1 GDF11 SLIT1 H4C6 ACTN3
BTF3 DELEC1 SCN7A ZNF41 TTC39A ZNF771 AOC4P TMSB10 RYK DOT1L UCP1 PCDHGA11 DHRS7 HOXD9 MTNR1B YES1 XPNPEP3 IGHG1 RAB3GAP1 DDR1-DT RFX1 CDX4 RPL30 SLC7A5 LRRC41
RFWD3 PAM16 SAP30L-AS1 LOC100287483 FGF8 GUCA1B CDKL5 PI15 DNMT1 LOC100127886 KLF8 HAUS5 ADRA1D CA5BP1 C3orf36 ASIC3 CAPN10 KCNIP2 MLL4 CABP2 RPL41 NRDE2 ASIC4 OR2B6 MSH4
MGAT5 TNKS MTNR1A DRICH1 CLCN1 PDE6A INTS7 HSPA1A CRACDL GEMIN7 MYO7B GRIA4 CHRNE IL4 RAB40AL RPS19 PRMT7 EFCAB6 CEMP1 C10orf95 POU6F1 GUCY1A2 ENDOU NEU2 DOC2B
CASP6 MED25 EXOSC5 RAD54B GPX5 R3HDM1 AAK1 DLX4 CDK7 RPS18 RPS16 JAK3 EPO EXOSC1 RAB33B ST8SIA2 RPS28 SMAD9 PAK4 C14orf93 CRYGC H4C1 GPR4 INTS15 MAGIX

Gene list: CDK7 knockdown 96h HCC515
